Organism: Homo sapiens
Source: Harmonizome dataset LINCS L1000 CMAP CRISPR Knockout Consensus Signatures
Set type: gene perturbation
Association: gene-gene associations by differential expression of gene A following perturbation of gene B
Measurement: gene expression by L1000 assay

Increased expression (249):
TFF1 ENPP2 IFIT1 MBD1 CA2 GLOD4 AKR1C3 IFI27 LGALS13 ABCA8 COL15A1 CXCL12 TSPAN8 ANPEP PGAM1 PTGER4 PCK1 KLF4 CD36 ADAMTS5 HHEX MGLL GAS1 MTUS1 SRPX
PLA2G2A SPON1 MYO1C IFI44 MT1E JPT1 SLC4A4 SCGB1D2 NAT1 PDZK1 SLC1A1 ATF3 SST LGALS3BP PPARG MT1F FABP4 HOXB7 RHOF MT1G PLSCR4 SFRP1 HERC5 LMO2 HSPA6
EDNRB AKAP12 ADH1B HSP90AA1 POLG2 MEN1 AOX1 PLP1 ARL14 FBN1 CYBRD1 FABP5 KLK5 AGTR1 SLC39A14 MT1M LAMP5 LGALS1 MT1H CCL8 MFAP5 XIC MX2 HSPD1 RBMS1
MRPS16 EGR3 TFRC NPY1R PSAT1 GALC ANK2 FHL1 OLFML2A KLK8 HSPA2 ATG3 PDK4 GATA6 BAALC TENT5A KLK6 F2RL1 DHRS9 TGFBR2 DUSP5 PDE2A SRSF1 IFIT3 HOXB6
GNAQ ABCG2 PDGFRA CASP10 TFDP1 OLFML3 IL15 CKS1B HSPA8 ITGA4 PIP4K2A ADH1C KLF6 PDGFD RTN2 PBK SCGB2A2 PEX3 NRCAM PNMA1 IFI44L DNAJB6 RALB MX1 GLUD2
PTGER2 CLIC5 LASP1 PDGFRL GOLM1 GNG12 SI FNBP1 OGN FABP1 IRS2 CTSC SNX10 PFKP IFRD2 ZEB2 BASP1 PCSK5 CD200 MYCN PLAT C1orf115 ANXA1 MT2A NID1
AGPS TXN TGFBR3 CRIP1 SGK1 ARID4A SELENOT ASS1 HNRNPF GHITM CMAHP B3GNT2 IGF1 SLC35A5 UGT2B28 L1CAM EGR2 PCBP1 MSH2 BCAR3 P2RY14 DCN SCUBE2 EDN3 KLK11
MAGEA3 IQGAP2 MT1HL1 PRDX3 HSPE1 YWHAQ S100B LGALS4 ATP6V1C1 STK10 MAGEA12 ETNK1 PTEN CASP7 PDCD6 ALDH1A2 TMPRSS4 ME2 DNAJC12 RECK ABCB1 CDH5 JAM2 CCT5 TMEM230
CXCL6 FZD6 CILP C21orf91 HEPH FCGBP NDC1 SGCE MYBPC1 ZG16 SNX11 CD69 FMO1 PTTG1IP MARCKS ASRGL1 DDX21 DCHS1 ZNF706 GSTA1 AKR1B10 TSPAN6 AMDHD2 MDFIC HSD17B2
IRF1 SKIC8 SGPP1 EPB41L3 TNFSF10 KIF5C ADAM12 CANX CCR7 SOX17 NLRP2 IL6 CCN2 CCT4 PALLD ITGA6 FA2H ISG15 MUC2 PPIF LAMA2 SPRY1 TPBG AADAC

Decreased expression (249):
GAPDH, USP7, MMP9, PTK2, AUTS2, S100A2, CD9, TBL1X, EIF1AY, CHI3L1, KDM5D, SIRT3, ENC1, KRT5, ALOX5, NFAT5, DEGS1, MET, CDH3, CSTA, STK39, SCGB1A1, SERPINA1, RPS4Y1, S100A8,
MMP7, FTH1, ARHGEF12, SFTPB, KRT14, CASP2, LTBP1, CD52, TPSAB1, SFTPA2, SFTPD, CNOT4, KLHDC10, AMIGO2, MYO6, MICAL2, LTF, RBM34, CYBB, ELF5, PKP1, TRPS1, LTA4H, STEAP3, IKBKE,
MB, HP, H1-0, JAG1, CACNA2D2, CA12, AQP3, IPO13, FN1, BLNK, IL7R, CLEC7A, ADAM9, FUCA1, TXNIP, SFN, ANO10, VEGFA, CLEC5A, CPA3, NAV2, AREG, KRT17, TSPAN5, COL2A1,
CTSH, KCNJ15, STT3A, CKAP4, BRD2, NOTCH3, KRT15, SLC25A14, GALNT1, BPGM, SDC1, USP47, E2F2, GALNT11, COCH, UAP1, HLA-DQA1, HOXC10, CEACAM6, EFNB2, GSDME, PRKCZ, SPRR3, CRISP3, DDX3Y,
DLX5, KDM5A, LEF1, EIF2S3, EIF3L, FPR1, RWDD1, SYNE1, ZNF331, KRT13, ARG2, LCN2, POU2AF1, SPRR1B, POLR2L, AZU1, ITGAV, ORM1, NUPR1, SQLE, ABCC1, ITGA8, ATP7A, CST7, PRKAR2B,
PERP, CREBBP, ZBTB38, CYFIP1, PDGFC, TMEM41B, CYP51A1, CXCL9, PIK3R1, PGGHG, TNFRSF12A, UPK1A, GTF2IRD1, DDAH1, GPNMB, FBXW12, ZNF562, ZNF430, SPCS3, SLC4A1, MAOA, ITGBL1, CAMP, TSPOAP1, CUX1,
KLHL21, DBN1, NRIP3, PDPK1, STK38, CHIT1, LDHB, CYP1B1, ACAN, EREG, TREM1, GRK2, NAA15, CHST2, CLCN3, ARHGDIB, MS4A1, TMEM63A, DBF4, RAG1, ELOB, GSAP, AGO3, CXCL13, METTL5,
CADM1, SPRR2B, TUFT1, ATP5ME, PCP4, TSPYL5, SUCO, TOB1, TNFAIP3, PPL, SLC7A5, NUCKS1, GFOD3P, ZC3H4, SERPINB5, HMGN3, MKNK2, AHSP, LSM5, GOLPH3L, EPHX1, CROCCP2, NOTCH2NLA, NUTF2, RBBP5,
NDRG3, ING3, GPSM2, ZNF124, ZNF264, LMO3, CD84, LRBA, USP9Y, MSMO1, AMPD3, KRAS, MRPL9, FCMR, ZNHIT1, RUBCNL, LTB, MID1, S100A9, PMEPA1, BBX, PTK2B, ABCA3, LCK, SLC7A8,
ASNS, LRP8, RAB13, TCF3, OS9, NVL, CRLF1, BGN, RPS17, RIC8A, LUZP1, WWC3, AIF1, TP63, SLC14A1, PTN, CD3E, CD163, LDAF1, PIK3IP1, BPIFA1, SKI, RHCG, FOXC1

Gene set: RUNX2
runt-related transcription factor 2. This gene is a member of the RUNX family of transcription factors and encodes a nuclear protein with an Runt DNA-binding domain. This protein is essential for osteoblastic differentiation and skeletal morphogenesis and acts as a scaffold for nucleic acids and regulatory factors involved in skeletal gene expression. The protein can bind DNA both as a monomer or, with more affinity, as a subunit of a heterodimeric complex. Mutations in this gene have been associated with the bone development disorder cleidocranial dysplasia (CCD). Transcript variants that encode different protein isoforms result from the use of alternate promoters as well as alternate splicing. [provided by RefSeq, Jul 2008] (NCBI Entrez Gene Database, 860)
Link: https://ncbi.nlm.nih.gov/gene/860
